Organism: Homo sapiens
Source: Harmonizome dataset LINCS L1000 CMAP Signatures of Differentially Expressed Genes for Small Molecules
Set type: small molecule perturbation
Association: gene-small molecule associations by differential expression of gene following small molecule perturbation
Measurement: gene expression by L1000 assay

Increased expression (50):
- 1060P11.3
- ABHD4 (abhydrolase domain containing 4, N-acyl phospholipase B)
- ACP5 (acid phosphatase 5, tartrate resistant)
- AKAP12 (A-kinase anchoring protein 12)
- AKR1C2 (aldo-keto reductase family 1 member C2)
- ALDH3A1 (aldehyde dehydrogenase 3 family member A1)
- ANPEP (alanyl aminopeptidase, membrane)
- BLVRB (biliverdin reductase B)
- CCL13 (C-C motif chemokine ligand 13)
- CCL18 (C-C motif chemokine ligand 18)
- CD52 (CD52 molecule)
- CNPY3 (canopy FGF signaling regulator 3)
- CTSB (cathepsin B)
- DDIT3 (DNA damage inducible transcript 3)
- DNAJB9 (DnaJ heat shock protein family (Hsp40) member B9)
- EDEM1 (ER degradation enhancing alpha-mannosidase like protein 1)
- EMC3 (ER membrane protein complex subunit 3)
- FCGR2B (Fc gamma receptor IIb)
- FCMR (Fc mu receptor)
- FTH1 (ferritin heavy chain 1)
- G6PD (glucose-6-phosphate dehydrogenase)
- GCLC (glutamate-cysteine ligase catalytic subunit)
- GCLM (glutamate-cysteine ligase modifier subunit)
- H2BC8 (H2B clustered histone 8)
- HLA-DQA1 (major histocompatibility complex, class II, DQ alpha 1)
- HMGCS1 (3-hydroxy-3-methylglutaryl-CoA synthase 1)
- HMOX1 (heme oxygenase 1)
- HTATIP2 (HIV-1 Tat interactive protein 2)
- LY86 (lymphocyte antigen 86)
- MAFB (MAF bZIP transcription factor B)
- ME1 (malic enzyme 1)
- NQO1 (NAD(P)H quinone dehydrogenase 1)
- NUCB2 (nucleobindin 2)
- OPN3 (opsin 3)
- PIR (pirin)
- PLPP3 (phospholipid phosphatase 3)
- PSAP (prosaposin)
- RRBP1 (ribosome binding protein 1)
- S100A12 (S100 calcium binding protein A12)
- SELL (selectin L)
- SERPINB2 (serpin family B member 2)
- SLC16A3 (solute carrier family 16 member 3)
- SLC47A1 (solute carrier family 47 member 1)
- SLC7A11 (solute carrier family 7 member 11)
- TNC (tenascin C)
- TXNRD1 (thioredoxin reductase 1)
- TYROBP (transmembrane immune signaling adaptor TYROBP)
- UCHL1 (ubiquitin C-terminal hydrolase L1)
- UGDH (UDP-glucose 6-dehydrogenase)
- ZNF91 (zinc finger protein 91)

Decreased expression (42):
CFTR, ORM1, SPINT2, PODXL, PDGFRA, GASK1B, CDC42EP3, ENC1, MEG3, CRIP1, ADD3, HEPH, COL3A1, MTA1, MECOM, ITM2A, TLE1, MAP7, DLK1, DMD, MB, GJA1, FABP1, CPE, GRIA2,
CDH1, SELENOW, EPCAM, IRS1, CXADR, EPB41L4B, ID1, CCND2, TSPAN8, POSTN, SEMA3C, HOXB6, PEG10, PEG3, BEX3, LGR5, SLC39A6

Set: BRD-K15025317_-666_MCF7_6.0_h_10.0_um
